Organism: Homo sapiens
Source: Harmonizome dataset LINCS L1000 CMAP Chemical Perturbation Consensus Signatures
Set type: small molecule perturbation
Association: gene-small molecule associations by differential expression of gene following small molecule perturbation
Measurement: gene expression by L1000 assay

Decreased expression (1):
GAPDH

Gene list: BRD-K89326053
